Gene list: CPC009 HA1E 6H-BRD-K45205755-10.0
Species: Homo sapiens
Database: Enrichr library LINCS L1000 Chem Pert
Set type: genes differentially expressed after treatment with a drug or compound
Resource: https://clue.io/

Up-regulated or higher (94):
- ABCD3 (ATP binding cassette subfamily D member 3)
- ACO2 (aconitase 2)
- ADCY9 (adenylate cyclase 9)
- ADH5 (alcohol dehydrogenase 5 (class III), chi polypeptide)
- AKAP13 (A-kinase anchoring protein 13)
- AMZ2 (archaelysin family metallopeptidase 2)
- ANAPC5 (anaphase promoting complex subunit 5)
- ANK1 (ankyrin 1)
- ANKRD12 (ankyrin repeat domain 12)
- ASRGL1 (asparaginase and isoaspartyl peptidase 1)
- AURKA (aurora kinase A)
- BNC2 (basonuclin zinc finger protein 2)
- BTF3P11 (basic transcription factor 3 pseudogene 11)
- CCKAR (cholecystokinin A receptor)
- CCL25 (C-C motif chemokine ligand 25)
- CD81 (CD81 molecule)
- CEP76 (centrosomal protein 76)
- CLN3 (CLN3 lysosomal/endosomal transmembrane protein, battenin)
- CMAS (cytidine monophosphate N-acetylneuraminic acid synthetase)
- COPZ2 (coat protein complex I subunit zeta 2)
- COX7A2 (cytochrome c oxidase subunit 7A2)
- CPD (carboxypeptidase D)
- CRBN (cereblon)
- CRY2 (cryptochrome circadian regulator 2)
- DICER1 (dicer 1, ribonuclease III)
- DSP (desmoplakin)
- DTL (denticleless E3 ubiquitin protein ligase adapter)
- DTNA (dystrobrevin alpha)
- EID1 (EP300 interacting inhibitor of differentiation 1)
- ELK4 (ETS transcription factor ELK4)
- EP300 (EP300 lysine acetyltransferase)
- ERGIC3 (ERGIC and golgi 3)
- FOXC2 (forkhead box C2)
- GAPDH (glyceraldehyde-3-phosphate dehydrogenase)
- HAVCR1 (hepatitis A virus cellular receptor 1)
- HOMER2 (homer scaffold protein 2)
- HSP90B1 (heat shock protein 90 beta family member 1)
- HSPH1 (heat shock protein family H (Hsp110) member 1)
- HTR3A (5-hydroxytryptamine receptor 3A)
- IDUA (alpha-L-iduronidase)
- IFRD1 (interferon related developmental regulator 1)
- IGHM (immunoglobulin heavy constant mu)
- IL27RA (interleukin 27 receptor subunit alpha)
- ITGB5 (integrin subunit beta 5)
- ITGBL1 (integrin subunit beta like 1)
- KAT6B (lysine acetyltransferase 6B)
- KCNMA1 (potassium calcium-activated channel subfamily M alpha 1)
- LILRB3 (leukocyte immunoglobulin like receptor B3)
- LMX1B (LIM homeobox transcription factor 1 beta)
- MAGOHB (mago homolog B, exon junction complex subunit)
- MELK (maternal embryonic leucine zipper kinase)
- NR0B1 (nuclear receptor subfamily 0 group B member 1)
- NR0B2 (nuclear receptor subfamily 0 group B member 2)
- NR3C1 (nuclear receptor subfamily 3 group C member 1)
- NR4A3 (nuclear receptor subfamily 4 group A member 3)
- NTRK2 (neurotrophic receptor tyrosine kinase 2)
- OAS1 (2'-5'-oligoadenylate synthetase 1)
- PKP3 (plakophilin 3)
- PLCE1 (phospholipase C epsilon 1)
- PLPBP (pyridoxal phosphate binding protein)
- PLXDC1 (plexin domain containing 1)
- PLXNA1 (plexin A1)
- PODXL (podocalyxin like)
- POLD4 (DNA polymerase delta 4, accessory subunit)
- PPCDC (phosphopantothenoylcysteine decarboxylase)
- PPP1CB (protein phosphatase 1 catalytic subunit beta)
- PRP4K (pre-mRNA processing factor kinase PRP4K)
- PRPF18 (pre-mRNA processing factor 18)
- PRR14 (proline rich 14)
- PTK2B (protein tyrosine kinase 2 beta)
- RFPL2 (ret finger protein like 2)
- RFX1 (regulatory factor X1)
- RITA1 (RBPJ interacting and tubulin associated 1)
- RPL18 (ribosomal protein L18)
- SIRT3 (sirtuin 3)
- SLC22A1 (solute carrier family 22 member 1)
- SLC27A3 (solute carrier family 27 member 3)
- SMC1A (structural maintenance of chromosomes 1A)
- SMYD3 (SET and MYND domain containing 3)
- SOS2 (SOS Ras/Rho guanine nucleotide exchange factor 2)
- SSTR3 (somatostatin receptor 3)
- SYNGR3 (synaptogyrin 3)
- SYTL2 (synaptotagmin like 2)
- TADA3 (transcriptional adaptor 3)
- TAF4 (TATA-box binding protein associated factor 4)
- TAF7L (TATA-box binding protein associated factor 7 like)
- TANK (TRAF family member associated NFKB activator)
- TBC1D1 (TBC1 domain family member 1)
- TJAP1 (tight junction associated protein 1)
- WASHC3 (WASH complex subunit 3)
- XPNPEP1 (X-prolyl aminopeptidase 1)
- ZC3H7B (zinc finger CCCH-type containing 7B)
- ZNF329 (zinc finger protein 329)
- ZNF586 (zinc finger protein 586)

Down-regulated or lower (44):
- ACOT9 (acyl-CoA thioesterase 9)
- ADAMTS7 (ADAM metallopeptidase with thrombospondin type 1 motif 7)
- AFM (afamin)
- AGBL2 (AGBL carboxypeptidase 2)
- AIMP2 (aminoacyl tRNA synthetase complex interacting multifunctional protein 2)
- ALDOB (aldolase, fructose-bisphosphate B)
- ARHGAP25 (Rho GTPase activating protein 25)
- ARID5B (AT-rich interaction domain 5B)
- ATXN7L1 (ataxin 7 like 1)
- BABAM2 (BRISC and BRCA1 A complex member 2)
- BBS7 (Bardet-Biedl syndrome 7)
- BCL7A (BAF chromatin remodeling complex subunit BCL7A)
- BUB1 (BUB1 mitotic checkpoint serine/threonine kinase)
- C11orf71 (chromosome 11 open reading frame 71)
- CACNB1 (calcium voltage-gated channel auxiliary subunit beta 1)
- CAMK1D (calcium/calmodulin dependent protein kinase ID)
- CAMK1G (calcium/calmodulin dependent protein kinase IG)
- CAPRIN2 (caprin family member 2)
- CCDC59 (coiled-coil domain containing 59)
- CD55 (CD55 molecule (Cromer blood group))
- CETN3 (centrin 3)
- CHRNG (cholinergic receptor nicotinic gamma subunit)
- CYP1A1 (cytochrome P450 family 1 subfamily A member 1)
- CYP2A7 (cytochrome P450 family 2 subfamily A member 7)
- CYP3A43 (cytochrome P450 family 3 subfamily A member 43)
- DEPDC5 (DEP domain containing 5, GATOR1 subcomplex subunit)
- DOCK5 (dedicator of cytokinesis 5)
- EPS8L1 (EPS8 signaling adaptor L1)
- ERN1 (endoplasmic reticulum to nucleus signaling 1)
- GNB1L (G protein subunit beta 1 like)
- HKDC1 (hexokinase domain containing 1)
- HLA-DMA (major histocompatibility complex, class II, DM alpha)
- HLF (HLF transcription factor, PAR bZIP family member)
- IFNA2 (interferon alpha 2)
- LAMP5 (lysosome associated membrane protein 5)
- LDLRAD4 (low density lipoprotein receptor class A domain containing 4)
- LINC01565 (long independently transcribed non-coding RNA 1565)
- LPGAT1 (lysophosphatidylglycerol acyltransferase 1)
- LYRM1 (LYR motif containing 1)
- RAI14 (retinoic acid induced 14)
- RPN1 (ribophorin I)
- ZNF821 (zinc finger protein 821)
- ZNF83 (zinc finger protein 83)
- ZNF862 (zinc finger protein 862)
